doxycycline DB00254 mouse GSE29848 sample 3209
Mus musculus, Enrichr library Drug Perturbations from GEO

Study: GSE29848
Set type: genes differentially expressed after treatment with a drug or compound
Resource: http://www.ncbi.nlm.nih.gov/geo/

Up-regulated or higher (267):
Rpl28 Id1 Trp53inp1 Rpl31-ps12 Gm14288 Tubb6 Mex3b Mixl1 Rpl26 Fth1 Aplnr Ndufb11 Hmga2 Hars1 Msx2 P4hb LOC100503055 Ndufa1 Mrps33 Npc2 Klhl6 2410006H16Rik Lrrc58 Rbp1 Nme1
Greb1l Cd81 Gm7334 Dppa5a Lbr Ugdh Insig1 Commd3 Cdkn1c Cnih1 Basp1 Capn2 Asns Fscn1 Rps11 Phgdh Asb4 Wls Slc3a2 Mettl9 Scd2 Vegfc Dhcr7 Rps15 Tmsb4x
Pbx3 Galnt1 Pdcd5 Phlda2 Myc Cnn2 Id3 Hax1 Chac1 Etv2 Tagln Msx1 Rps5 Prtg Gm10268 Slc7a5 Igf2 Nudcd2 Pitx2 Lef1 Ccng1 Fstl1 Slc25a4 Psat1 Rps14
LOC100505088 Eif2s3x Sap30l Snrnp25 Ppib Gars1 Foxh1 Kdr Rps2 Gstm5 H19 Rps6-ps4 Atf4 Vldlr Myl7 Rpl34 Atp5mk Rpl14 Cox4i1 Cxcr4 LHFP Sars1 Prkd1 Rps18-ps6 Col4a1
Eif4ebp1 Ifitm3 Pmp22 Msn Amer3 Pwwp3b Lars1 Ifitm1 Cdh2 Maged1 Rpl8 Gdi2 Snhg8 Sfxn1 Slc38a4 Rps16-ps2 Magoh Macroh2a1 Rpl36a Prdm6 Poglut2 Myadm Serf2 Gm10709 Gas1
Eif1 Rpl19 Slc6a6 Id2 Abracl Myl12a Tceal8 F2r Tmsb10 Pbk Evx1 Ppic Eef1b2 Fbn2 Erdr1x Stard8 Rpl3 S100a10 Pgd LOC100048552 GM19420 Cyp26a1 Rpl13 S100a11 Tmem88
Gm12508 Rpl13a Ackr3 Psph Rrm2 Bag1 Mrfap1 Man1c1 Acat2 Glrx5 Cdh11 Rps24 Tax1bp3 Ptk7 Pdlim4 Nrp1 Rpl23 Smad6 Rps26 Cycs Fdps Phc2 Nme2 Rpl7 Gpc3
Igfbp3 Dpysl2 Vim Rplp2 Laptm4b Cyp51 Rpl23a Srsf9 Serpinh1 Gm10335 Phldb2 Bmp2 Iars1 Mthfd2 Rps19 Rps6ka6 Lefty2 Emc2 Uba52 Ndufa13 Smad1 Phlda1 Rpsa Gm6402 Crabp1
Ctla2a Gm8225 Rps27l Fn1 Smim48 Bmp4 Cth BC023829 Rdx Peg3 Rplp1 Nars1 Fau Mogat2 Apcdd1 Rpl17 Rcn2 Dlc1 Rbms1 Hmgcs1 Rpl11 Rpl7a Mars1 Ccnd2 Bmper
Rpl18a Cyb5a Mesp1 Tbrg1 Igfbp4 Hprt1 Has2 Cdkn1a Scd1 LOC630855 Rplp0 Actb Cited2 Dock11 Lgals1 Sqle Kdelr2 H2ac23 Gm4076 Rpl17-ps10 Gm14419 Gm10269 Mest Bambi Rftn1
Arl3 Krt8 Rpl32 Hacd1 Gm3150 Dll3 Dsp Ei24 Hspe1 Rps27rt Tuba1b Amot Rps29 Rps23 Dusp9 Tpm4 Sparc

Down-regulated or lower (333):
2010204K13Rik 2810025M15Rik Abcc4 Acsl4 Adgrl2 Ahcy Ajuba Akap12 Aldh9a1 Anp32b Ap1m2 Apoe Arid2 Arl4c Arl6ip1 Armc10 Arpc3 Atf1 Atp5f1a Atp5f1b Atp5mc3 Atp5pf Atp6v0c Atp6v0d1 Atp6v1f
BC094435 Bend3 Bex1 Bex4 Bnip3 Bsg Bst2 Ca4 Calm1 Calm2 Cbr1 Cct6a Cd24a Cdca5 Cdca8 Cdh1 Cer1 Chchd10 Cks2 Cldn6 Cldn7 Cltc Cnksr3 Cox5a Crip1
Cripto Cstb Cstf2t Ctbp2 Ctcf Ctnnb1 Ctsl Ctsz Dbf4 Dcaf13 Ddb1 Ddt Ddx5 Degs1 Dek Dhx15 Dmac1 Dnaja1 Dnmt3b Dpy30 Dusp6 Ect2 Eif2s1 Eif3a Eif3g
Eif4a1 Eif5 Eif5a Ell2 Emb Emg1 Eno1b Epcam Eras Erh Ero1a Esrp1 Ezr Fabp3 Fam169a Fat1 Fcf1 Fem1b Fgf5 Fkbp3 Fnta Foxa2 Frem2 Fst Ftl1
Ftl2-ps Fus G3bp2 Gapdh Gja1 Gldc Glo1 Glud1 Gm10221 Gm11847 Gm12481 Gm19579 GM20253 Gm2710 Gm2897 Gm3373 Gm5526 Gm8203 Gm8615 Gnai2 Gnpda1 Gpi1 Gpx4 Grb7 Grn
Gstt2 H2az2 Hadh Hdac6 Hells Hexa Hexb Hirip3 Hmga1b Hmgb1 Hmgn5 Hnrnpa2b1 Hnrnpa3 Hnrnpf Hook1 Hpf1 Hsd17b11 Hsp90aa1 Hsp90ab1 Hsp90b1 Hspd1 Ifi30 Igfbp2 Rif1 Iqgap1
Isyna1 Itga6 Itm2b Jarid2 Jpt1 Jund Kcnk1 Klf9 Kpna2 Krt18 L1td1 Lamp1 Ldhb Lefty1 Lin28a LOC100503721 LOC100504348 Lpar4 Lrp11 Luc7l3 Malat1 Map1lc3b Mcl1 Mcm2 Mcm7
Mdh2 Mki67 Mkrn1 Mreg Mrpl23 Mrps34 Msh6 Mt1 Mt2 Mtm1 Myb Myl12b Nae1 Naf1 Nanog Ndfip1 Ndufv2 Nhp2 Nipsnap1 Nop58 Npm1 Nucleolin Nudc Nutf2 Otx2
Pabpn1 Paics Paip2 Pcna Pdcd4 Pdk1 Pebp1 Penk Pgam1 Pgk1 Phc1 Phf5a Pim2 Pkm Plcg2 Pls3 Pnp Polr2h Pou3f1 Pou5f1 Pphln1 Ppp1ca Ppp2r1a Prdx1 Prom1
Prps1 Prxl2a Psenen Psip1 Psma2 Psma7 Psmb4 Psmb7 Psmd8 Psme1 Psme2 Psme4 Ptges3 Ptma Ptprf Qdpr Ranbp1 Rbbp7 Rbpms2 Resf1 Rian Rnf145 Snurf Rpa1 Rps15a
Rps4l Rps6-ps2 Rrs1 Rsl1d1 Sbk1 Sdc4 Tdh Selenop Set Sfr1 Spp1 Sinhcaf Skil Skp1 Slc16a1 Slc25a3 Slc27a2 Slc2a1 Slc2a3 Slc39a8 Slc7a3 Smc4 Smco4 Snhg14 Snrpb
Snrpf Snx3 Snx5 Socs2 Sox17 Sox2 Spint2 Spry2 Srrm2 Srsf1 Srsf2 Srsf5 Srsf6 Stk26 Stx3 Stx7 Syce2 Sycp3 Tcf7l1 Tcfl5 Tdg Tdg-ps Tex10 Tgif1 Tjp2
Tomm20 Tomm6 Tox3 Tpd52 Tpi1 Tprg1l Trh Trim28 Tuba1a Tuba4a Tubb2b U2af1 Ubald2 Ube2c Ube2t Upp1 Uqcc6 Usp28 Vapa Vbp1 Vdac2 Vps29 Ythdf1 Ywhae Zfp36l2
Zfp42 Zfp462 Zfp600 Zfp946 Zfp960 Zic2 Zic5 Zmynd8
